GSE135514 8 V 9 DASATINIB HUMAN
Homo sapiens, Enrichr library RummaGEO DrugPerturbations 2025

Study: GSE135514
Set type: genes differentially expressed after treatment with a drug or compound
Resource: https://rummageo.com/

Up-regulated or higher (735):
AARS1 ABCA12 ABHD14A ABHD4 ACACB ACSL1 ACY3 ADAM22 ADCY9 ADI1 ADM2 ADRA1D AGAP6 AGBL2 AHI1 AHNAK2 AHR AKAP9 AKTIP ALDH18A1 ALDH1L2 ALDH3A1 ALDH3A2 ALDH3B1 ALKBH3
ALPG ALPP ANGPTL1 ANKRD11 ANKRD36 ANKRD36B AP3B2 APOL2 AQP3 ARCN1 ARF4 ARFGEF2 ARFIP2 ARHGDIG ARHGEF7 ARIH2 ARL2BP ARMCX5-GPRASP2 ASB9 ASH1L ASS1 ATAT1 ATF4 ATF5 ATG13
ATG14 ATM ATP11A ATP6V0D2 ATP6V1B1 AVPI1 B3GNT9 B4GALT1 BAG1 BAIAP2L2 BBS1 BCAR3 BEND6 BLTP1 BLTP3A BOD1L1 BRD8 C11orf24 C13orf46 C1QTNF6 C3orf18 C3orf62 C5AR1 C5orf63 C9orf152
CA5B CABCOCO1 CACNB1 CALU CAPN7 CARD8 CASP9 CATSPERB CAVIN2 CC2D2A CCDC144A CCDC149 CCDC180 CCER2 CCNP CD55 CD99L2 CDC42BPA CDC42EP2 CDR2 CENATAC CEP104 CFAP44 CFLAR CHAC1
CHCHD7 CHGA CHMP1B CHRNA9 CLCN6 CLIP3 CLMP CLSTN3 CNGB1 CNKSR1 COG1 COG6 COG8 COL12A1 COL15A1 COMMD9 COPA COPB1 COPB2 COPG1 CPE CPLANE1 CPLX1 CPNE1 CPT1A
CREB3L4 CRTC3 CRYBG3 CSGALNACT1 CSRP1 CXXC1 CYB5D1 CYP1A1 CYP1B1 CYP4V2 CYP51A1 CZIB DCAF16 DCBLD1 DCLK2 DDIT4L DDR2 DDX17 DENND5B DESI2 DHCR7 DHDDS DIRAS2 DLG5 DLK2
DLX1 DLX2 DMXL2 DNAAF1 DNAJB13 DNAJC10 DNAJC11 DNHD1 DOCK3 DOCK5 DOCK8 DPY19L3 DRC8 DUSP12 DUSP8 DXO DYRK3 DZIP1L ECH1 EDC3 EEF2K EGFL7 EIF2AK3 EIF4G3 ELOVL6
ENOX1 ENTPD2 ENTPD7 ENTREP1 EP300 EPB41L4A EPG5 EPGN EPHB6 EPM2AIP1 EPRS1 ERV3-1 ERVK3-1 ETFDH ETS2 EVA1C FAHD1 FAM107B FAM124A FAM13B FAM184B FAM219B FAM228B FBXL2 FBXO10
FBXW10B FBXW2 FBXW8 FDPS FES FGF1 FGF21 FGFR4 FITM2 FLACC1 FLOT1 FLRT3 FLVCR1 FMN1 FMO5 FNDC3A FRG2C FRMPD1 FSCN1 FURIN FYN FYRD1 GADD45G GALNT12 GARIN1A
GARIN5B GARS1 GDA GDAP1 GFPT1 GK5 GLT8D2 GMNN GMPR GNAL GNMT GOLGA2 GOLGA3 GOLGA6C GOLGB1 GON4L GORAB GOSR1 GOSR2 GP1BA GPAT3 GPATCH2L GPNMB GPR107 GPR135
GPR39 GPRASP1 GPRASP2 GPRIN2 GRAMD1B GRB14 GREB1 GRIN2D GSTK1 GSTM2 GTF2IRD2B GTF3C1 GUCY2C H3C7 HBEGF HDLBP HEATR5A HEATR5B HERPUD1 HEXIM1 HGSNAT HHLA2 HLX HM13 HMGCR
HMGCS1 HOPX HOXA9 HPX HSD17B7 HUWE1 HYAL3 IARS1 IDH1 IDI1 IFT122 IKBIP IL17REL IL2RB IL3RA INA INKA1 INKA2 INTS10 ITPRIPL2 KAT6B KAZALD1 KCNIP3 KCNK15 KCNK6
KCNMB3 KCTD15 KCTD7 KDELR3 KDM4E KIAA1549 KIF26B KLHL2 KLLN KRABD4 KRIT1 KRT17 KRT81 KSR1 KSR2 L1CAM L3HYPDH LANCL2 LIPE LIPG LMBR1 LMCD1 LMO1 LOC102724428 LPIN1
LRATD2 LRP8 LRRC3 LRRC31 LRRC37A3 LRRK1 LTB4R LXN LYL1 LYPD4 LYST MAGED1 MAGED2 MAGEH1 MAN2B2 MAP1B MAP2K6 MAP3K8 MAPK4 MARCHF8 MARVELD1 MBD1 MCC MCOLN3 MDN1
MED29 MED8 MEPCE MGAT5B MINAR1 MKNK1 MMAB MMP1 MMRN2 MNMIP1 MOB3B MOCOS MON2 MORC4 MPC1 MPL MPV17L MRO MROH7 MRPL37 MRTFB MSANTD2 MSLN MSMO1 MSRB3
MSTO1 MTARC1 MTERF4 MTHFR MTO1 MTURN MVD MVK MXD4 MYBBP1A MYLK MYLK3 MYLK4 MYO5A MYO5B MYO5C MYSM1 NAA80 NBEA NBPF1 NBPF10 NBPF12 NBPF20 NCOA5 NCR3LG1
NDEL1 NECAP1 NEK1 NEK8 NFX1 NHLRC1 NIBAN1 NKTR NMNAT3 NOL6 NOL9 NPAS2 NPC1 NPHP3 NPIPB13 NPIPB5 NPRL2 NQO1 NR4A1 NR4A2 NR4A3 NSDHL NUDT16 NXF1 NXPE3
OGA OGT OIT3 OPN1SW OTOF OVGP1 P2RX7 P4HA3 PANX2 PARP4 PARP6 PCDH7 PCDHB16 PCDHGA5 PCLO PCNX2 PCNX4 PCSK9 PCYOX1 PCYT1A PCYT2 PDE1A PDE4B PDE4D PDE4DIP
PDE7B PDE8B PDIA2 PDP2 PDPR PDXDC1 PEBP4 PGM3 PHKA1 PIKFYVE PILRA PIP5K1B PITPNM2 PKDCC PKIG PLA2G6 PLEKHH1 PLPP5 PMM2 PMS2 POLR3D POTEI PPARA PPIL2 PPIP5K2
PPM1K PPM1M PPP1R3E PQBP1 PRDM4 PREPL PRKAB1 PRKAR1B PRKD2 PROC PRSS23 PRSS56 PSORS1C1 PSTK PTCD2 PTGES2 PTP4A1 PTPN21 PTPN22 PTPRM PVR PXDC1 PYCR1 QDPR QPCTL
RAB30 RAB40A RAB4A RABIF RARB RASA3 RASD1 RASSF3 RBM4B RBM5 RBSN RETSAT REV3L RGPD1 RGS16 RHOB RHOBTB2 RHOD RHOU RHOV RIMS4 RIPK1 RNF185 RNF216 RNF41
RPAP2 RPGRIP1 RPS6KA2 RPUSD1 RRBP1 RSRP1 RTL10 RUFY1 SARM1 SCFD2 SCML1 SCN2A SCN3B SDCBP2 SDR42E1 SEC13 SEC16A SEC22B SEC22C SEC23B SEC23IP SEC24D SEC31A SEC61A1 SEMA7A
SERHL2 SERPINI1 SFTPB SH2D4A SH3BP5 SH3D19 SIK3 SIRT2 SLC16A11 SLC16A14 SLC16A6 SLC1A4 SLC23A3 SLC25A21 SLC25A28 SLC25A42 SLC25A51 SLC29A2 SLC2A11 SLC30A4 SLC30A5 SLC35E1 SLC38A12 SLC39A7 SLC3A2
SLC45A4 SLC46A1 SLC47A1 SLC5A8 SLC6A9 SLC7A1 SLC7A11 SLC7A5 SLC8A3 SMCR8 SMG1 SMOC1 SMOX SMYD5 SNCA SNCG SNED1 SNORC SNPH SNTB1 SNX19 SOAT2 SOX15 SP8 SPATA31G1
SPATS2L SPECC1L SPG11 SPIN3 SPNS1 SPTAN1 SQLE SRGAP2 SRPRA SRRM2 STARD4 STARD9 STAT2 STEAP4 STX5 SUCO SUPT6H SUSD5 SVEP1 SWI5 SYBU SYK SYNE2 SYNM SYT15B
SYVN1 SZT2 TACC2 TAF1 TASOR2 TBATA TCIM TCP11L1 TDRD5 TEAD1 TEP1 TEX261 TFCP2L1 TFF1 TGFBR1 THOC1 TIGD6 TIRAP TLCD5 TM7SF2 TMEM106A TMEM139 TMEM214 TMEM231 TMEM263
TMEM39A TMEM62 TMEM97 TMPRSS3 TMPRSS9 TNNT2 TP53BP1 TPCN1 TRIM17 TRIM25 TRIM56 TRIM66 TSC1 TSC22D1 TSC22D3 TSPYL2 TSPYL4 TTC39C TTLL11 TUBE1 TUG1 TXK TXNDC11 U2AF1L4 UBE3B
ULBP1 UMODL1 UNC13A UNC13B UNC5B URB1 USP36 USP45 UST VAMP1 VIPR1 VPS11 VPS13B VPS39 VSIG2 WARS1 WDFY3 WIPF3 WIPI1 XK XYLB YBEY YIPF2 YIPF5 YJEFN3
ZBED1 ZBED3 ZBED6 ZBTB16 ZBTB38 ZDHHC11 ZDHHC11B ZFAND2A ZFC3H1 ZFP28 ZFP3 ZFP69B ZIC4 ZKSCAN5 ZMYM5 ZNF10 ZNF141 ZNF331 ZNF33B ZNF346 ZNF417 ZNF528 ZNF529 ZNF550 ZNF577
ZNF587 ZNF621 ZNF664 ZNF674 ZNF785 ZNF789 ZNF793 ZNF841 ZSCAN30 ZZEF1

Down-regulated or lower (1385):
NFATC4, SYNJ2, TGIF1, LYN, EIF3L, TNFRSF12A, WWC3, TIFA, KIAA1549L, VILL, COL5A2, CYP26B1, CNOT8, REXO5, KLHL27, NDRG1, MT2A, SOCS3, TOP6BL, PSMA4, PPA1, LOC102724023, MMP7, WFDC2, ABCA4,
CORO1A, CTSC, ANKRD35, RRM1, SMAGP, CCNY, FARP1, ABI2, POC1A, LRRC1, RASL11A, MKRN1, CTSD, ITGB3, VCL, OLFM2, TGFB2, NPHP1, CUEDC2, SEC14L3, XXYLT1, MYO1E, NOMO1, CASP10, CHI3L2,
ERAP1, DNAH12, CHST3, ENO1, EEPD1, STARD8, APOL3, HLA-E, MMP25, MDK, GLIPR2, PHLDA2, ADORA1, AK4, MIMS1, CRYBG1, CPVL, TMEM106C, CKS1B, TFB1M, PRSS27, NPTN, SLCO2A1, PRKCD, VPS37B,
ID4, MRAP2, PSME1, POU2AF3, LINGO1, HROB, TIPE1, SIL1, TPX2, LEMD1, KIF15, IFT70B, AKR1B15, CASP1, OAS2, PSME2, SULT1A2, TMPRSS4, FAM3D, ZNF367, FBXO34, SPRR2A, RRAS, RNF141, PERP,
LCN2, AURKA, BLMH, CSF3R, IER2, GBE1, PKP2, TLE6, STC1, HOMER3, KIAA1191, OAT, SH3TC2, TNFRSF10D, PLEKHO1, ATAD5, LAMC1, GPD1L, TGFBR2, SINHCAF, TSC22D2, SEMA3F, PLK2, SMIM29, SACK1D,
ACSL5, GABRP, HNRNPA3, B3GNT2, NDUFC2, SPRED1, CCNB2, PHEX, KRT6A, RAB20, UHRF1, PFKFB3, HNRNPA1, APOBEC3D, VRK1, ILF3, GSDMC, PRRG1, SOX4, NDC1, RBBP7, RASD2, HLA-C, PARS2, MX1,
TSPAN3, RIPK4, MYBPC1, CHMP4B, PPP1CA, MMP24OS, MAPK10, AP1M2, HOMER2, SPDL1, CASP7, TNNT1, KIRREL1, NEIL2, RND3, UQCRFS1, CIPC, ZC3H6, NPEPPS, CAPN2, TRIM22, RPL7A, GMDS, TNFSF15, ADRB2,
ITGA5, GRHL1, TEF, NDRG2, IFITM3, CASP14, SCD5, SEC14L1, KIF18A, TSPAN2, MPP2, EDAR, RNF145, RNF11, RBMX, ATRAID, SPRY2, STK39, CERS1, TMBIM1, TSPAN33, PTGIS, GRHL3, RNF144B, CLEC1B,
PRPS2, SEPHS2, CUEDC1, RAPGEF3, SAMHD1, DOCK9, EIF3D, PPP1R1B, POMGNT1, HPSE, SEMA3E, CNN3, DNAJB1, CMTM7, EFNB1, ARHGAP9, DDAH2, LTBP3, DUSP4, MYRF, STT3B, PDIA4, NEMP1, KCMF1, ZNF850,
PRKAR2B, DHX15, FBF1, NCS1, PI3, C8orf58, FNIP2, B3GNT3, PDGFC, CHSY1, MYCL, HOXC13, GNPDA1, OPN3, FBXO36, GSTCD, SLC18B1, CEACAM1, APP, PRKCQ, TMEM245, TSPAN1, OAS1, LDAF1, AVL9,
MSMB, ADAM10, MYO18A, NFYA, PAQR5, RAD54L, C9orf40, KIFC1, RGS10, MYO6, ADAMTS7, ART3, PRC1, TTC9, SLC28A3, TMEM51, NCAPG, TUBB, HSP90AB1, MICAL2, PIK3R3, JADE2, IFNAR2, TMEM63A, NFE2L3,
CDH15, DCP2, EPB41L4B, STAT3, ZBTB10, H1-2, ZWINT, GMPS, SULT2B1, AFAP1L1, RACK1, CAPN13, SPRY4, PCNA, SLC11A2, MCM10, MAP3K5, INCENP, WEE1, HEXB, ITGB5, SEMA4B, CDK2, IL34, GMNN,
AIG1, GNB1, NUDT1, LRRC55, UPK2, JADE3, DAPK1, OSBP2, DDC, AHCY, EMP2, GGT5, SH3BP1, MAN1A1, FGG, SRRM3, SYDE1, PER2, EBPL, CLDN8, IL22RA2, SCEL, TDP1, COL21A1, RALB,
ADGRG6, CXCL17, IPO5, ATP6V1C2, SLC37A1, KCNK5, HMGB2, CCT8, SORT1, RHPN2, POLA1, SLC6A2, CRLF3, FOXQ1, NRTN, CAMTA1, MAFF, CCDC160, NDC80, TLR2, ACP3, SLC2A1, DHX34, TM4SF1, PGK1,
CHI3L1, TRPM4, MAPKAPK3, POTEF, ITGAM, DDR1, ETV5, ZNF395, RHBDL2, STS, TSPAN15, DIPK1C, BRIP1, SRC, PALM3, ST3GAL5, OAS3, PPP3R1, RCC2, TJP2, HFE, SDC4, CRISPLD2, EPHB2, ATP2B4,
MYCN, HAUS8, AQP2, SLC13A2, RDH10, SLITRK6, ATL1, BPNT1, CALB2, FAM234B, TIMP1, IER5, SLC9A7, ETV7, TSPAN14, IFIT5, FRMD6, ASB2, ITGAV, LNX1, HTR6, CAMK1D, RNF24, IL17RD, ADM,
IFIT1, NDE1, FBL, OTUD3, CENPH, ANXA1, CAPZB, TPM4, KLK6, ACTR2, TIAM1, IFNGR2, ERO1A, NRIP1, PDLIM5, ARL4C, RIOK3, CDC42SE1, OAZ2, SLC29A1, PRKCH, CEP41, ALG8, KIF11, KDM3A,
GKN1, LHFPL2, KLK10, DRAM1, DGAT2, YWHAQ, STOM, AUNIP, PLGRKT, CEACAM6, GPC4, ETV3, AGR2, DTL, GUSB, CFB, MUC20, EVA1A, HLA-B, STMN1, FTH1, NGEF, RAD18, OLIG1, WDR1,
BMP4, PTGFRN, TRIM6-TRIM34, PLEKHG2, BCL2L14, RBPMS, EPB41L2, FEN1, BST2, METAP1, PRR7, SNRPA1, ARHGAP19, ISYNA1, TTLL4, OVOL1, MARCKS, NRGN, EZH2, CIART, DSCC1, TCOF1, MALL, SLPI, EIF4A1,
ST6GALNAC6, PLPP6, FANCD2, HIP1, BAMBI, CCT6A, CBARP, ITM2C, EIF3I, RPIA, SERPINA3, IL1RAP, UBE2N, ETV4, APOO, CXCL10, ATAD2, PACSIN2, NUDCD1, SHC3, DPYD, BCAP31, HNRNPK, SPINK8, GYG2,
DHDDS, IFFO2, CERS4, GRAMD1A, WLS, CD63, APOBEC3B, EGLN1, ARL2, CYS1, ERCC6L, COX17, PLSCR1, SLC36A1, SAA2, PHC2, HRCT1, BARX2, SLC4A7, PLAAT4, ANXA2, ETS1, CGN, PSMD11, AMFR,
THTPA, SEMA6B, DUSP6, BCL2L12, IGFBP3, ST8SIA1, FOXD2, NFKBIZ, HSP90AA1, VIM, DOK4, E2F7, NCAPH, TCF19, CA9, MGP, PIERCE1, FHL2, SLURP1, COPG2, LY6G6C, EPB41L5, H3-3B, EDN2, ACTN1,
CRY1, ZNF217, CCNF, NIPSNAP1, POU2AF1, TUSC3, PRG2, ARHGDIB, TRIM14, MT1X, EHF, HCAR1, BBS12, ADRA2B, MARCKSL1, PPME1, BBOX1, KIF24, PARP14, KIF2C, JUN, HSF2, AMOTL2, LRRC20, HPS3,
RAPGEF5, CTSS, HLA-F, IVNS1ABP, TAL2, PYCARD, GALNT14, TMPRSS2, LAPTM4A, APOL6, C3, CDKN3, TNS3, USP4, SLC43A2, KRT18, SEMA4C, PRDM1, HSD17B4, MAD2L1, PER3, SV2C, BNIP3, TRAFD1, STYXL1,
APLF, SLC1A6, RNF169, PPFIA4, LAPTM4B, CD82, SCCPDH, METTL9, SPNS2, SLC5A1, ARRB1, PGLYRP4, RFWD3, CSTB, SHB, CANT1, LIPH, CMYA5, SLC41A1, SIX1, PDE12, GGT6, RGS6, BLM, ZSCAN2,
CCT5, CITED4, IRX6, PRDX2, PLCH1, TLNRD1, EPN2, MMP2, IRAG1, MXI1, ZMYND15, TMEM59, PCED1B, CBR3, CTSV, HBP1, GFOD1, S100A7A, MYL12B, MCM3, SORBS1, GSTA4, TRIB2, ACTR1A, BUB1B,
DUSP5, ACKR2, VDR, KARS1, MTHFD1, NEDD9, CLDN10, APIP, PITRM1, DHX9, TBL1XR1, RACGAP1, RCOR2, SPTSSB, CEBPB, CHST9, EGR3, CCND1, JAG1, ZBTB46, NUP205, PIK3IP1, KRT75, VANGL2, CCL22,
DENND5A, SSR2, LIMD2, MYBL2, SLC39A1, TMEM107, GJB2, TGIF2, ETNK2, LY6E, IFNGR1, S100A7, HS6ST2, TENT4A, STAP2, LY6K, HASPIN, PPP1CC, SPTB, LAMA4, KRT14, ABCA1, CYP4B1, NEURL3, RNF138,
TNFRSF11A, ANKRD1, ZNF101, PRELID2, CERS2, POU2AF2, TLE1, PSMB9, LRG1, GADD45A, LDAH, SDHAF4, MTFR2, LACTB, VPS26B, PLEKHS1, HOOK2, MYCBP2, SLC48A1, AKT3, ECT2, EMP1, PAQR7, SESTD1, CLEC7A,
RASGEF1B, NIBAN2, WNT6, CDC45, S100A11, SERPINB2, TTC7B, TMEM102, LIMA1, ZNF436, SPMAP2, MYO1B, WT1, SF3B3, JADE1, PARD6B, NR6A1, SEMA5B, SLC7A8, RAB11FIP1, IGFBP5, CCL20, CLIC1, MYLIP, PRICKLE1,
DNAJA2, ARID3A, PDAP1, NUF2, BCL10, RHOC, CCT4, MRPS35, RAI1, DBNDD2, SLC15A1, CYB5R2, F3, PCOLCE, HPRT1, RAP2B, MCL1, PHLDA1, CHIC2, PTK2, C1QL1, CBFB, ABLIM3, APLP2, MYZAP,
SH3RF1, LRIG1, RTN4IP1, NCAPD2, C1QTNF1, SPRED2, WNT3, RNASEH2A, IRF1, ZDHHC13, NEBL, LURAP1L, PPIL6, FAM162A, BEND7, SIDT1, SERINC5, STING1, RRM2, GLB1L2, PRIM2, SYNGR1, STAT1, IDH2, USP46,
ZBED4, LYPD2, CD47, MOB3A, HDAC2, ARHGAP28, SEC11A, DLGAP5, B2M, NELFCD, ABCG1, NUAK1, AHCYL1, KDM1A, PLAAT2, DEPP1, BNIP2, CAMK2N1, CCHCR1, YPEL2, SLC29A4, RPS6KA1, RPS6KA5, ERRFI1, PCSK6,
RASGRF1, SRD5A3, GRK5, CENPA, CCNE1, LDHA, ZNF32, POLR1E, SLC31A2, ATP1A4, NFASC, ZNF704, EIF4E, SERTAD3, GINS1, SNX27, NCAPD3, ADGRF1, HSP90B1, PAQR8, PKM, TMEM229B, MREG, MAN1C1, B4GALT5,
LONP1, SPIRE1, CLCA2, SCN1B, RAB33B, TESMIN, PPP5C, ELF5, LRRC8E, ZNF648, RAB40B, GDF11, CCDC71L, SEPTIN5, VMP1, HSPB1, PLEKHA8, ADGRE2, CPT2, LHFPL6, FOXI1, RAB29, SPAG5, ALDH1A1, PZP,
SLC34A2, ULBP2, CKAP5, INSIG2, AXIN2, TNFSF18, SGPP2, RELL1, BPGM, SLC9A8, MELK, CDH23, TMTC4, CYP27A1, NFE2, PNKD, RUVBL1, GJA3, RNF130, SLC44A4, PDIA6, PDPK1, GLUL, PIGR, KDR,
VPS72, DNAH11, CRABP2, SMURF1, SOCS5, RAD21, MYL12A, RPN2, CXCL16, CTPS2, NPPC, ZNF143, ZG16B, ETV1, S1PR3, INPP5B, RNASEL, PDGFB, FOXD1, E2F2, PLEKHA2, IRF2BPL, TACSTD2, CAP1, PRR15L,
RORC, ACYP1, APLP1, HNRNPAB, GLMN, LIFR, RBBP4, MCM7, BIRC3, SARAF, CLDN16, CHST11, SLC5A6, PPP1R3B, PDLIM1, PPM1J, TINAGL1, TMEM45A, TUBB4B, FLNB, PADI2, EFNB3, GNE, TALDO1, OPTN,
UBE2H, KLK8, HUNK, KCNK4, UGP2, UCP2, DOLPP1, RAB7B, ARHGEF25, VDAC1, PDZK1IP1, SAA2-SAA4, NDUFS2, IFIT2, SHROOM3, NFKBIA, SLC35F2, HMGB1, DKC1, PARD6G, PTDSS1, BACE2, GRAMD2A, POLR1A, HLA-A,
PLEK2, MVP, GINS4, FGA, TNFAIP8, KMO, CAB39, MIS18A, ZFP57, TMPRSS13, TNNC1, CMTM6, SQOR, KRT6C, MYEOV, CNIH2, KRT6B, UBASH3B, SLC6A14, S100A8, MIEN1, DTX3L, ADGRF4, SLC45A3, KPNA2,
MAGI3, ECE1, YBX2, CHPT1, MARCHF5, LRIG3, BLVRA, IGSF3, BCKDK, APEH, NEDD4L, AKIRIN1, B4GALT2, HDAC9, ARLN, CDC42EP4, INAVA, DGLUCY, MED18, HILPDA, RAB11A, COA1, EFNB2, CRY2, TMCO6,
RUMY2, MFGE8, GBP1, CHST14, IER3, ZNF799, EFNA3, E2F8, SRPK1, CARHSP1, CXCL1, PROM1, SLC71A2, NAB2, GSN, MGAT4A, JPT1, CP, TPI1, VTCN1, FUOM, KRT19, DSE, ICAM1, XRN2,
TNS2, TOX4, SMARCD3, PECAM1, SUMF2, TCP1, GIPC1, CTSH, ITPR2, CORO1C, CTNNB1, ABCD3, SLC19A3, F2RL1, KIAA0040, LRRC8C, MACROH2A1, UBE2E1, GID8, H2AJ, UBE2M, CDCA3, AKR1B10, FOXC1, SEPHS1,
VWA1, RAPGEF4, LSR, ERMP1, SERPINB1, CCDC85B, IL27RA, PLK3, LOXL2, ELOVL2, SAMD9L, FZD5, ELAVL1, CTSB, ADAMTS2, HACD3, KBTBD2, AURKB, KYNU, SAV1, ID3, CCN2, BIRC5, CSF1, PTGS1,
SOWAHA, OLFM4, DEPDC1, PRKACB, UBAC2, WNT4, KLK1, ARHGAP29, DIPK1A, FRMD4B, HDAC1, MEX3A, APOL1, PLXNA2, IVL, PLCXD2, HLF, CUL3, MIF4GD, AKIRIN2, PADI3, SVOPL, IKBKE, WDR45B, PTPN3,
SLC1A3, ZNF486, GPR3, YBX3, KLK9, FMO4, PGAP6, PTPN11, BPHL, EHD2, KIF20A, OSGEPL1, MTF2, UGCG, CENPF, CLDN4, MGAT5, KDM7A, SLC12A2, CDK1, MXRA7, GDPD1, ZPLD1, SUSD3, GYG1,
SLC44A2, P4HA1, GAS7, WRAP53, DMBX1, LPCAT4, GM2A, LBP, UBE2L6, PLOD2, KDM5B, GPR108, ANLN, AFAP1, FKBP4, PLEKHA4, PTK7, CYLD, ST8SIA6, FAM171A2, CYFIP1, GNAS, AMOTL1, TMCC1, ANKRD22,
SLC38A1, RELB, HNRNPL, SDC1, OSMR, ENC1, GABPB1, SHOC1, FZD7, TRIP10, APLN, NCMAP, GJA5, NOD2, ZNF555, MYOF, CDC25B, INAFM2, TMEM38A, FBLN1, ASMTL, NTN4, ST6GALNAC5, FANCI, ANKRD44,
GBP2, TNIP1, YAP1, STIP1, CD24, ACTR3, B3GNT7, ITGAL, SLC2A10, SCO2, FBXW11, SGO2, IKZF2, GPR153, TMEM205, NECTIN1, TMEM183A, ERP27, TRAPPC6A, FHIP1A, TMOD1, LPCAT2, PLAAT3, SEMA3C, SLC2A14,
BUB1, NDUFA2, ZMYND8, ITGB1, PTGER3, SLC39A10, MED30, HJURP, ZFAND5, AGFG2, NSD2, EGLN3, HSD17B2, EPOP, PRRX2, DNAJC17, TIGD4, LGALS9, ZNF695, HMGA1, CDK14, ASF1B, HADH, ZNRF2, ACOX2,
JPH2, SAP30L, DHTKD1, CADM4, RPN1, STX6, IL15RA, PRNP, TM4SF18, FRAT1, SAE1, SULT1A1, LYSMD1, NEURL1B, SH2B2, DNAJA1, POLA2, NANOS1, KRT23, CDCA2, TPM1, FOSL1, SPRY1, PSRC1, ARL6IP1,
ANKRD37, AADAC, NPY5R, TCF20, L3MBTL3, KNSTRN, LHFPL1, ANXA11, SMAD3, PLIN3, CHEK2, CX3CL1, PPP3CB, NEMP2, ELF3, GTF3A, ASPH, KCNS1, PDXP, ADORA2B, TEAD4, CNDP2, PTTG1IP, ACE, BNIP3L,
ATP9A, CDC25C, SNN, ALDH1A3, ITGA9, PTGES3, BOLA2B, KIF14, DNAJC1, BTBD3, PBK, LIF, SBK1, PFKP, PLA2G2A, UBE2C, AP1S1, SWAP70, CA2, ATL2, CES1, SLC23A1, LRRC4, SRCIN1, TGFA,
KIF23, CNIH1, FBLN2, RAI14, SLC15A3, SCPEP1, DDIT4, CLTA, TSPAN9, GPSM3, HOXC11, NKX1-2, A2M, ZSWIM4, PGBD5, PLRG1, PLAAT1, PDK3, SOSTDC1, GJB3, S100A9, ZFP36L2, LSM4, SLC52A3, SLCO3A1,
VNN2, TBC1D1, TOP2A, DTX4, INSR, ADGRE5, EXTL1, LOC112694756, EBF4, ARID5A, HECA, NXN, RTN3, TLR1, DIRAS3, IFIT3, GGH, ZNF606, NFIL3, DYRK2, TTF1, KIF4A, PSMD1, IFITM1, AGFG1,
FOS, SPC24, PPY, ALDH7A1, SUDS3, TNFRSF21, ITGA3, CX3CR1, RUMY1, PEX19
